Silenced gene: TRMT6
Species: Homo sapiens
Database: CM4AI KOLF21J CRISPRi Gene Perturbation Atlas, Harmonizome

Up-regulated genes (410):
ENC1, PANO1, WDR90, ACO2, TP53TG5, C1orf116, CENPVL3, SLC26A11, DHCR24, ZFP30, ZNF684, ANKFN1, SRXN1, DUS1L, ZNF524, CEND1, HYLS1, MIDN, PIK3R2, GFAP, RTL5, ZNF23, INO80B, NPAS2, MPPED1,
RAB32, SCART1, RAMAC, SMIM36, PYCR3, CAPZA1, GDPD1, RUNDC3B, ZRSR2, SMIM10, TAF9B, ACP5, SIL1, CYC1, ACP7, FAM86B1, IL1R1, GGT1, CEP19, MT1E, NPIPB7, STING1, FLT3LG, CYB561D1, CYP1B1,
ACRV1, KLF11, CYP2A13, ARHGAP40, C2CD4D, SIK2, BIRC5, MAFB, HAVCR2, CDKL2, KLHL17, SLC31A2, GPN2, PSMB9, SNAI3, TMEM86A, TGFBI, CRIP2, INMT, KBTBD6, PLGLB1, ZNF445, C1orf56, ITGB4, ADAM10,
SRPX, TLE2, SPACA9, LRRC4, CCNB1IP1, GRHL2, HSPB8, RPL27A, CHST2, FOXI3, SFTPB, TMEM145, PCDHGC3, TNFSF12, SMC1B, RPL23, KIAA1614, SCIMP, FAM178B, HCN3, HLA-DRB1, NPR2, CFAP68, ALG10, ALKAL2,
USP30, MAOA, TMEM132A, GPR183, RUMY4, EMILIN3, DIABLO, CXCL6, FBXO6, THEMIS2, ZEB1, LMOD3, PROX2, CARMIL3, SRCIN1, IZUMO2, USP27X, SHISA4, RHBG, TSPAN31, SSR4, PLEKHF1, PPP1R9B, TMC7, TCP11L2,
ACE, PDE4A, BRPF1, PLAU, GHRHR, NOMO3, SUSD4, CACNB1, GPRC5C, ALX4, PPP1R1C, NIPAL2, OCA2, KCTD11, ACTA2, CTR9, FAAH, ZNF550, SLC17A9, NDRG2, MAT1A, LGR6, TMEM255A, PROX1, CAMTA2,
FBXO4, ADGRA2, LHX6, ESS2, THY1, ZNF415, CRHR1, PIK3R6, FABP5, NAALADL1, MLANA, OCSTAMP, CASP6, TINAGL1, PTPRR, MDGA1, SLC4A3, SMC6, SNORC, GREM1, UBE2V2, ARVCF, CNKSR1, RAPGEF3, HDAC10,
ZNF195, PRSS50, NEMF, ULK3, STK31, MASP1, FREM3, PLK3, CLDN15, CCDC152, SPINK8, ATP8A1, CFP, SNX21, GPX2, SHANK3, KEL, USP19, KCTD16, IL19, BFSP2, NFKBID, ADORA2A, BLCAP, TNFRSF11B,
ALOX12B, FRS3, MYORG, BUB1B-PAK6, PLA2R1, CTSK, CBR3, ZBTB41, FGF18, NRIP3, BAK1, SIK1, FBXL14, CTDSP1, FOLR1, QNG1, LAT, NANOGNB, KPNA4, GPHA2, SUPT5H, CP, SSH3, SLCO1C1, AHNAK2,
RPS27A, PLAUR, PCDHB11, TOP3B, RP2, CCNL2, TMEM147, LAG3, ALG2, MAPRE2, SLC25A20, CDC42EP5, PROM2, C5orf63, ATRIP, CASR, PRRG4, FCRL5, AGA, EPHX4, MMP19, ID4, FABP6, B3GNT9, SLITRK3,
CCDC30, TNFSF13, CD226, ALDH1L1, ZHX1, TMT1B, TMEM86B, IGFBP6, NOTCH4, PROS1, PDCD1LG2, A4GALT, ZFP36L2, RARA, RAMP1, SLC10A7, ENKUR, DGAT2, LOXHD1, PORCN, PAMR1, C5orf58, SERPINF2, NUTM1, CFAP119,
ADAM21, RDH10, ADAT3, HCK, MANF, EIF3CL, SPATA12, HYPK, PHB1, MRGPRF, ZFYVE1, NUDT5, CPED1, WHRN, PER2, CENPX, GARIN2, ZNF555, LHX2, CFAP44, TBC1D30, NCAM2, DPPA3, SGSH, SGSM2,
IBA57, RSPO2, RBP5, SUSD3, REP15, CILP2, F11, PCDH10, NKAIN2, PCDHA9, NMRK2, MOG, EFCAB8, IL1RAP, SMPDL3B, DKK2, MDH2, ADPGK, SPMAP2L, ZNF251, CDHR4, LMBR1L, BMP8A, KLHL10, CARMIL2,
PLEKHG7, C3orf49, GPR20, MIPOL1, TNFSF11, CCDC39, FUBP3, OTUB1, KCTD12, DNAI1, HCST, CUL9, NANOGP8, SEMA7A, ZNF541, RIC8B, UHMK1, ADRA2B, CFAP61, SAXO1, DGKQ, STOX2, KIF12, C16orf86, NTRK1,
ZSCAN1, PARP3, LOC124906010, APLN, SHISAL2A, SLC39A14, ZNF497, JHY, CAGE1, SCN4A, SYCP1, C1orf202, LRRC17, HLA-DRA, CDH12, RPL3L, RNASE4, ABCC10, NOP9, CACNA1E, MAPK15, UCMA, GABRQ, DDB2, FOSB,
CCDC92, TGFB2, ARHGAP12, CELA2B, BOLA1, TBX6, ZIK1, ZNF804A, HAPSTR2, SRD5A2, ST6GALNAC6, C17orf113, NBPF26, KHSRP, TOMM40L, RHBDL1, STAC3, ACTB, GCOM1, RAP1GAP, EFCAB5, TMPPE, CLEC1A, SLC15A2, CRB2,
R3HDM1, CFAP263, UPK3BL1, GLI4, TCEAL1, TGFBR3L, STYK1, JAZF1, AHSG, CD72
